# GSE218907_3_v_2_opa1_mouse

Organism: Mus musculus (genes given as human orthologs)
Source: Harmonizome dataset RummaGEO Gene Perturbation Signatures
Set type: gene perturbation
Association: gene-gene perturbation associations by differential expression of genes across RNA-seq samples from NCBI GEO
Measurement: gene expression by RNA-seq

opa1 flox cre female brown adipose wt sex f vs opa1 flox cre+ female brown adipose ko sex f (RummaGEO, )

Increased expression (743):
RIOK2, ASCC3, CCDC3, SMARCAL1, SPART, NUP188, YARS1, CTR9, FARSB, MSH3, ANKLE2, TFB1M, KDM5B, MBD5, TSKU, RUNDC3A, GRAMD2B, PRKCD, SMARCB1, PLEKHF2, PLK4, POT1, EXTL1, PKDREJ, CATSPERD,
UQCC2, PLSCR2, REC8, PRRG4, THOC5, ABCC1, SH3BGRL2, SLC30A2, WFS1, TRPC1, SIN3A, STAMBPL1, MED27, TBC1D9, TRARG1, LONP1, CTSL, KDM2A, BMAL1, ARHGAP24, DMD, TMEM168, HSPD1, ATF4, GDF9,
CTNNA1, CDYL, ZCCHC9, LINS1, UFL1, ARPC5L, PARD3B, CCDC28A, MID1IP1, RHOBTB2, THADA, ENPP2, KCTD12, KIF13B, MTBP, BID, UBE2U, TAF1B, TRPC6, ABCC4, ADPRH, BLM, C2orf76, SPCS2, NEK7,
VDAC3, L1CAM, STARD3NL, PLAA, RNF14, REEP6, MTA3, ATF7IP, EPRS1, CCND2, UXS1, ACSL3, H1-2, INSYN1, NUP205, TSC1, TRIP4, CENPI, KRT23, XRRA1, NHSL3, VEGFD, IGFBP4, WWC1, YPEL5,
SMAD5, ZMYM6, NUCLEOLIN, PAXBP1, GIN1, TMEM268, PLEKHA5, AHI1, TBC1D5, VWA8, STAM2, NRXN2, NPHP1, PFAS, SOX4, EVI2B, FAM13B, FGF21, RPP30, ATXN10, ARHGAP33, VPS50, ELP3, NBAS, FLT3LG,
LCN2, CREB3L1, CREG1, SPINDOC, GORAB, RBPJ, GLG1, KLHL12, AKAP9, RLF, KANSL2, SMYD4, TCEA1, FERMT2, TRIB3, NUP107, ALG8, CYRIA, ATG13, RBM28, TLNRD1, TNIP1, TRIM66, DCAF15, GLTP,
SOAT2, NFE2L2, DHX37, NUP88, TXNRD1, ARHGDIG, CWF19L2, PPP3CC, CMTR2, NPC1, EFL1, RHBDL3, HUS1, CHKA, PLEKHM3, PKP2, FBXL4, PHYHD1, MED21, H3C13, CHCHD10, CDK5RAP2, RND1, WWP2, RASSF8,
PPP1R15A, SARS1, ERMP1, PUM3, RTEL1, VPS8, PTPN14, ARRDC4, SLC7A1, PMEPA1, GADD45A, TUBE1, GPAT3, ATF5, HIVEP1, CENPM, TYMS, PYROXD1, ANKRD11, RPF1, VIRMA, RNF151, OSBP, KLB, RAD51C,
RNASET2, THUMPD3, TXNDC12, SETDB2, UGT3A1, CDKN2AIP, PGBDF, IARS1, CCT2, KCTD6, DYNC1LI2, SMAD2, SORL1, UBQLN1, WDFY4, USO1, ABITRAM, C8orf34, PRPF40A, ACSL4, ZC3HAV1, CASP8AP2, TGIF1, MCRIP1, CX3CL1,
TIPIN, VSIG8, ZNF558, FYRD1, BRCA2, CADPS, TOR3A, ABCB11, ABHD6, CEP170, SEL1L, PMAIP1, NT5C2, MICU1, SMARCA4, DUS4L, AIM2, ATP6V1G1, FIP1L1, USP1, CEP63, PLIN2, GNB1, CDC23, CAPN1,
PUS7L, ZNF518B, DNAJB12, MNAT1, POU2F1, EXOSC9, NFE2L1, EEFSEC, PAK4, TSC22D2, GTPBP2, MPHOSPH9, EDRF1, DHX57, PFKFB2, CPEB1, CCDC15, TMCO4, NUMA1, ARHGAP1, TTI1, PIK3R5, PM20D2, LRRC40, SFMBT1,
PHGDH, SPRING1, AFF3, MIDEAS, SHOC2, ABLIM2, DHX35, DARS1, C9orf72, TMBIM6, GRAMD1C, C22orf15, NTN1, FAM241B, LHFPL2, DHDDS, BRI3BP, IPO5, TTC17, SPAG5, MPP1, BLZF1, ALDOC, CNOT1, CEP57L1,
CUX1, PIK3CA, SIAH1, RFWD3, METTL4, PACSIN2, BAIAP2, NUP160, AGAP1, ACOT6, ARV1, CELA1, PSMC2, SLC35B1, EHBP1, HFE, RRP9, FBXO38, COQ8B, ALG2, SBF2, ARHGEF2, FZD5, DET1, TMA16,
STRBP, ASCC2, SQLE, SMURF1, SLC26A6, MTSS2, KRTCAP2, DHX32, PIGR, PPT1, TRAF2, RBM33, CC2D1B, SPIDR, CP, KIAA0319L, PPP1R9B, EIF4G3, CCDC163, GNA13, TBC1D31, MED4, SLC25A37, LARP7, LIPE,
ZBTB38, CPT1A, MTHFD2, VPS39, HMOX2, ATF6, LAMA1, NTSR2, C8orf76, ERI1, ATF7, MKRN1, YJU2, TTF2, PCK2, MFGE8, ANTXR2, RAP2B, TDRD7, SLC26A1, CCDC34, PTPN11, ATP2A3, BTBD10, INPP5B,
FUCA2, FBXL20, EDEM1, CEP120, IFRD1, GLCCI1, KIF3A, HAX1, YJU2B, FER, CLN8, DDIT3, PIBF1, ULK4, UBXN8, TAF4B, TTC12, PYM1, RNF13, GABBR2, MRTFA, MED22, KDM6A, MAFG, DNAL1,
JARID2, C11orf96, IFT81, CENPQ, EVI2A, ARL14EP, WARS1, BMP8B, TACC3, GNPNAT1, RDH14, XPOT, HEBP2, DDR1, PUF60, HLTF, NUP155, RBM39, ELAC1, DDX46, TRIM59, CCDC134, ABRAXAS1, NRP2, M1AP,
CEBPG, POGZ, SLAMF7, SIRPA, TEKT2, MED13L, CEP128, OTUB2, VEZT, RAD50, ALDH18A1, TLCD5, ALDH1B1, TAB2, DERL1, TSSC4, PARP11, TADA2A, RNF11, RUNX1, FAAP24, C1QL1, NMRAL1, LTC4S, ZNF609,
ASPM, KLC3, TXNDC5, ACY1, SNTB2, IRAK2, TSEN2, TIGAR, GARS1, SMC3, DDX1, SLC7A5, ARHGAP12, PSAT1, ANKH, PLEKHM2, DNPH1, HERPUD2, CDSN, RAB3GAP2, CCDC14, URI1, CIAPIN1, PPP6R3, IL6ST,
TRIM46, QRSL1, NME6, PGGT1B, MYH7B, SEPTIN11, PNRC2, RGS11, CCNA1, TENM4, METTL15, PRMT2IP, LYST, AURKB, CBLC, TNPO3, MAPKAP1, TTLL12, SKIC3, CPB1, GTF2E2, TRMO, FADS3, LUZP1, TRDMT1,
TMEM17, LRRC57, NKTR, RABEP1, KDM3B, RSF1, BOD1L1, ERN1, RACGAP1, STBD1, PARD3, DZIP1L, AEBP2, TAB1, RNF19A, WDR35, APP, GHITM, AP4E1, HSPA9, MLLT10, TENM2, ATAD5, RASSF2, FRY,
MSI2, TOM1, BNIP1, ITGB5, ORM1, GSS, HCN2, PRMT3, GNPTG, SCAPER, RSRC2, GMEB1, MYC, ZBTB18, DPH6, TBCE, HJURP, MAP4K4, PRNP, LPAR4, NUP133, CCDC42, NUP43, DHRS3, PLEKHG6,
SLIT3, BBLN, HAT1, ERO1A, SENP6, ATF3, POLH, CARS1, ATF1, EFR3A, AFTPH, POLG2, SND1, TAF15, DENND4A, SYNE1, ANGPTL6, KIAA1958, SSH2, TSR3, INTU, ANK2, RPL13A, RNF185, LHFPL1,
TCOF1, DUSP8, EIF3A, TEP1, ARB2A, PILRA, N4BP2L1, HPS3, NEMP1, C1orf226, IWS1, NATD1, GMPS, ZC3H6, BCLAF1, GABPA, HERPUD1, JAK1, BLOC1S2, SLC39A11, BCL2, TBC1D19, RMDN3, PRSS36, DIS3L2,
KCNAB2, PRR32, NCOA1, NUDCD1, CDK2AP1, PFKP, CKAP5, SCAF11, AIG1, SLCO4A1, PRDM10, KLF11, APTX, TLR4, SQSTM1, BACH2, RHBDD1, EIF5, MPP7, DIRAS2, FAM234B, PHOSPHO1, TPX2, HMGXB4, KDM4A,
ODC1, MORN4, UBE4B, ANKRD39, MFSD8, INTS12, POC5, MAP1B, KDM4C, CTDSPL2, NR2C1, WDFY3, SLC3A2, C18orf54, COBLL1, LSM14A, MANEA, CCDC186, ABL2, MYCBP2, LRRC8D, NRF1, FJX1, ERGIC1, PAQR3,
CCDC47, SPTY2D1, STK40, DHRS9, SCLT1, ABLIM1, RLIG1, ALDH1L2, ANGPTL8, CCDC181, IFI30, MRE11, MICU2, DEGS1, GPBP1, NUPR1, XRCC5, OTUB1, ARMH3, WASHC5, LDLRAD3, CDCA7L, ANLN, TRIM45, PLA2G2E,
INCENP, CDIN1, ZBTB10, BNIP2, WNK1, SLC25A39, ARCN1, AMZ1, CYB5R1, PLPP5, GDF15, TRIQK, AARS1, DNM2, TARS1, SERBP1, MMP28, MCU, MREG, MTHFR, MORC4, BSN, CASK, AP2A2, ATP1A1,
PCM1, MAPK8, CFAP97, DST, CDKAL1, SRP72, ACCS, TTK, HERC1, LGMN, SURF6, NIBAN1, TDRD3, RBBP5, ROCK2, NFIB, NRG2, ANAPC1, SLC19A2, DENND4C, SLA, MTM1, ERLIN1, RCC2, DDX20,
USP42, ACOX2, C6orf62, WDFY1, TRIM44, KAT6B, OSGIN2, NARS1, ATP6V1H, SNAP25, GYG1, RTTN, POLR3B, PYCR1, ELOVL3, VAMP1, NCOA7, SH3BP2

Decreased expression (567):
DENND3, SDHD, CDC26, C1orf122, MRPS21, MICOS10, TYRO3, SRRT, SEPHS2, TIMM10B, CAPN15, GNAS, FAM117A, MEGF8, SLC36A2, METTL26, COX7C, MMRN2, NAA40, FBLN2, WRAP53, HIP1R, CREB3, MIGA2, CRTC2,
RGS5, HAGH, RHBDD2, TOMM40L, ATP5F1E, HNMT, NDUFB5, NPR2, VRK3, USP21, L2HGDH, PAIP2, TBC1D1, COL20A1, SMPD1, FAM181B, RAB40B, MON1A, ATP5MF, DNAH17, ADK, IFT20, PSMB3, UQCR11, ACADVL,
CDADC1, SH3GL3, MAMDC2, KCTD10, UQCRB, MRPL16, CIB4, APOOL, CBX6, SLC25A11, OTUD5, QARS1, GCSH, RUFY3, HSD11B1, LTBP3, SMOC1, PPDPF, MRPL2, NDUFC1, ABI3BP, TMEM141, ITPA, BRAP, OST4,
MAP4K2, IDNK, GIT1, ABCD1, AMIGO1, HIBADH, EML3, UQCC6, ABCB9, PPP1R37, ATP5ME, ACR, CUEDC2, TMEM234, DCTN3, UQCRC1, CSNK1G2, MIF4GD, CHCHD7, MTO1, PPP2R5D, RNASEH2C, IL34, S100PBP, PNKD,
PHF12, RGP1, GPX8, DAD1, CAMTA2, UQCR10, SH3PXD2A, PET100, POR, TMBIM4, NOCT, TBCA, GGA2, ZDHHC8, PNPLA2, HDHD5, AAMDC, FUNDC2, DPY30, LDHD, UQCRFS1, PRKACA, GLT1D1, TIMM13, CCNYL1,
C1QTNF12, POLDIP2, MRPS31, NDUFB8, ANGPTL1, CDC42EP5, ABCB6, TMA7, DUSP28, SLC35B4, MPND, NDUFB6, IER3IP1, CEP19, PSENEN, TOMM5, RIPOR1, GLRX5, ITPR3, H6PD, NAPRT, PPIL1, RBM10, TIMM29, KANK3,
NR1H2, PSMA4, CARHSP1, PPM1F, COX7A2, NPC2, SLC36A3, PHF5A, CCDC157, AGPAT1, BAK1, COX7B, MCRIP2, NDUFAF7, KLHDC8B, MAGED1, CTBP2, UBE2R2, TMED4, DGKQ, MCEE, MRPL12, SLC19A1, NDC1, C1orf54,
CTDSPL, MCTS1, LENG9, ZNF444, PITPNM1, CACNA1H, ARHGEF1, ZWINT, ISCA2, ATAT1, CTSB, GNA11, ANKS3, SFPQ, ARHGEF40, SZT2, ST3GAL1, COX8A, NPRL2, NDUFA3, TMEM70, OPA1, UTS2, HMGN1, GLUL,
NR2F2, TMEM147, COX6A1, COQ5, KGD4, GATAD1, NDUFAB1, SLC40A1, SH2B1, TFB2M, TIMM21, MECR, STK16, PNN, PRDX5, TOR1B, NEIL1, NPEPL1, MRPL51, NCBP2, PRICKLE1, PLAAT3, ATP5PB, CRISPLD2, PEX11B,
ANAPC13, LORICRIN, CCS, RBIS, NUDT13, ECI2, ATP5MK, EME2, PIGBOS1, RAB5IF, NDUFB3, TMEM242, DGCR2, ARPIN, PRRG2, IL15RA, TXN2, MRPS12, SUOX, MLLT1, SF3B5, ECH1, ATXN2L, ATP5MG, RHNO1,
WNT11, CEBPZOS, CARMIL2, CGRRF1, TM2D2, RTN4, GPR151, HMGCL, TTL, CCND3, SDR39U1, PNP, SNRNP70, NDUFS6, ARPC1A, TAPBP, ACAD10, CRACR2B, THOC7, NME3, UQCRH, HP1BP3, SH3GLB2, COX14, AP3S1,
SELENOO, GATD3, HADH, NXNL1, FBF1, R3HDM4, VEGFB, PTDSS2, NDUFS5, APH1A, RRP7A, TOMM7, NUDT19, PRRC2A, CDC25A, TOMM6, UPF1, ACACB, NTAN1, HP, MRPS16, VWF, CASKIN2, CABIN1, NFKBIZ,
ATP5F1D, PRAG1, COX17, BCHE, MAP3K11, TMEM243, FUZ, BPGM, CLSTN3, COX6C, TCF21, ZNF76, EPS8L2, CENPV, DHRS1, SKP1, FGF11, SLC35B2, CDK16, KCTD2, DNAJC28, SEPTIN1, PEX5, HIGD2A, COX6B1,
TIE1, SOD2, BAD, ARF4, NOTCH3, MRPL30, NDUFB1, CYBRD1, KCNE4, MAZ, YBX2, IAH1, TRABD, POLR1D, ELMOD3, COMMD4, HCAR1, PDK2, RGL2, PID1, ROM1, TSPAN2, NOVA2, CIAO1, GCDH,
LEMD1, MRPL34, DALRD3, GGT7, SDHC, IRF4, ROMO1, ETFBKMT, NOTCH4, MRPL38, ATP5MJ, NDUFA1, MRPL11, WBP1, SLC35A4, CA3, NDUFA10, ERCC2, LRP3, HELZ2, MDH2, PLA2G15, DENR, SUCLG2, SIDT2,
KLHDC3, ADORA2A, APBA3, RBFA, TMEM63B, MRPL18, ARHGEF15, PPP1CA, SUGCT, SAXO4, NISCH, CHPF2, ADRB3, SRSF9, COXFA4, PPT2, TMEM50B, HSD17B11, PPP1R3D, PDE4C, PIGX, ISM1, NDUFA8, SLC22A5, YWHAQ,
BET1L, MBOAT7, NAPA, ACAP3, PXMP2, DNAJC19, MRPL4, DBI, MRPL28, IDH3B, ELOF1, PSKH1, DPM1, PDGFRB, FAM162A, COX7A2L, NUDT14, MRPL53, AP4S1, INF2, TMEM123, GNL1, TMEM259, ARFIP2, ACAT1,
ZNF598, PRDX2, CRLS1, SNX14, PITHD1, MLF2, DLST, MRPS14, TMEM35A, CYC1, PHYKPL, ZDHHC18, ENY2, CTDSP1, HDHD3, PXMP4, ADCY6, H3-3A, SMARCD2, PSMA6, CCDC82, EDC4, UBE2Q2, PCYOX1, FABP4,
E2F5, TMEM134, TMC4, POM121C, CCDC69, VPS29, NDUFS8, ZNF821, C6orf47, PRORP, SYTL1, LAMTOR4, MEN1, EIF4EBP2, SAXO5, ABHD16A, ATG2A, CCM2L, ITPKB, ANKZF1, COPS9, SLC27A4, NDUFA7, SLC29A1, NDST2,
SEC31B, ADRM1, LRRN4, TMEM150A, WIPI2, LLGL1, HDAC7, SLC7A6, CCNY, OLFML2A, ATG4D, LSM6, CHERP, ATP5F1A, MACROD1, RASD1, NAXD, MRPS7, PDE12, ZNF276, TRIAP1, FLYWCH1, TUFM, ARID3A, NAA80,
LGALS12, LAMA5, HEXIM1, CCDC62, CHCHD2, KLF13, SMIM11, UBL5, SDHAF1, SBF1, FURIN, HDGFL3, FCER2, ADIPOQ, MRPL49, ADGRG1, CD302, SLC10A3, NDUFB11, OGFOD2, MICOS13, GIPR, VAMP3, ABHD13, ATRAID,
POLR2L, NBEAL2, TXN, RPS27L, DOCK6, RGL3, MRPL20, NDUFAF1, HSPG2, UNC50, GALT, JMJD8, IRGQ, NDUFC2, ECHDC3, SNRPB, TOR2A, SYNGR1, MINK1, EIF4EBP1, FH, TMEM186, UQCC3, CFAP20DC, HYAL1,
RGCC, GPX1, FDFT1, NACC1, TIMM22, MRPL41, MED9, C8G, ACOT7, MAP2K2, C14orf119, PA2G4, APOC1, TSPAN7, REXO1, NOP10, DPM3

Study: GSE218907
Link: https://rummageo.com/term-search?q=GSE218907
